BRD-K90052868
Homo sapiens, Harmonizome dataset LINCS L1000 CMAP Chemical Perturbation Consensus Signatures

Set type: small molecule perturbation
Association: gene-small molecule associations by differential expression of gene following small molecule perturbation
Measurement: gene expression by L1000 assay

Increased expression (176):
MDK, CRTAP, FYN, RPL34, EYA1, MGP, PCOLCE, PIK3IP1, SIX2, SNX6, NLRP1, KAZALD1, STXBP1, COX7A1, SERPINB6, SNTA1, NDUFB11, DYNC1I1, HGSNAT, CLEC3B, PHF8, ASB13, LMAN2L, SVEP1, GAD1,
RAE1, PRAF2, TIMP1, DCTN5, HIP1R, ARMCX6, STK39, DIABLO, DDX6, UBE2L6, NSG2, CXCL8, TIMM17B, WFDC1, CXXC4, CXCL2, MEAF6, FKBP9, SSX1, VPS4A, CCDC88A, DCTN3, RAB13, FZD10, MSX1,
GLB1L, RSPH14, PRR14L, CTSB, PIGT, BCL2, GLOD4, HMGN2, PITPNC1, SEMA4F, ZNF467, TMT1A, PPP2R5A, DERL2, GEM, CSRP2, TPST1, DVL2, PCGF2, ACKR5, DLX5, TCEA2, MID2, ZCCHC14, SYNM,
RAP1GAP, TSR2, CST8, LGALS8, FAM114A1, NMU, PFDN5, VAMP4, MXRA7, TPST2, SLIT2, ACAN, COLGALT2, CCL19, ZSCAN18, GNG11, APBA2, CBFA2T2, CDKAL1, FGD1, TRIM13, BCL7B, MYT1, MSRB2, RALGDS,
LCN2, ZAP70, NUP88, ICA1, MACROD1, SLC16A6, GSDMB, CISD1, APP, CPE, ZNF76, TCIRG1, CACNA2D2, DNALI1, UAP1, B3GALT4, NALF2, SLC26A10P, PSD3, VPS11, SPARCL1, COL6A3, C1orf54, RALY, NYNRIN,
CYP1B1, RARB, ZCCHC8, MMP2, DDHD2, BBOF1, GALNT11, CCL21, TIMP4, PYHIN1, GTF2E2, HMGN3, TCTN1, B4GALT3, THNSL2, CD52, RXRB, HLA-DMA, PEX19, BCKDHA, MRTFB, PRAME, EMC1, NISCH, TBP,
WDR45, MMP9, ZNF785, LTF, MAN1C1, HOXC10, IL7R, HOXA5, CYB561, MRPL49, MEA1, RAB26, PLOD1, CYP2F1, CPED1, PHC2, DHX8, CLDN4, ATP6V0A4, AP3M2, SLC25A11, ADAMTS2, ATP6V1F, BTRC, LZTFL1,
MAP3K7

Decreased expression (210):
ME2, LIMK2, UBE2J1, RPP38, RNASEH1, MIEF1, ATRNL1, PPCDC, PTGER3, SKA1, PLA2G2F, CCKBR, RPL39L, INTS13, RAB3B, PAWR, MC4R, IREB2, TXNL4A, UPF2, PRND, IL12A, IVD, ALAD, PNOC,
CLDN1, EIF3J, KCNK5, BRCA2, ACAA2, TNFRSF17, GABRA5, MACIR, CAMK4, ENTREP2, INKA2, UNC93A, LNPEP, PRMT2IP, NOP56, PCSK6, ALLC, FRMPD4, ELOVL2, IL9, FGF22, XRCC4, SRY, HSPA4, USP6NL,
LRRC8D, SIGMAR1, R3HCC1L, HSD17B1, GLS2, CLIC5, STK4, CYP11A1, SLAMF7, SNX29P2, TUBBP5, KPNB1, EIF3M, PEX5L, HEATR1, UBE2D2, ECHDC1, VIL1, ZFR, PILRA, HSD3B2, PTPRR, CDH8, FHOD3, XRCC5,
DHCR24, RALB, TMPRSS5, FDXR, SSTR1, ETFA, BAX, AEN, HNRNPAB, CCR3, HOOK1, AZIN1, SMR3A, AGPAT5, OR7A10, CASP5, TSLIG3A, COL8A1, PHF24, GPLD1, HELLS, CBX2, LILRA1, GATA6, GRAMD2B,
WASF3, ZNF667, CDKN2A, BMAL2, MBD2, PDCD5, GCM1, RAB1A, NR5A2, SIRPA, PKP2, FAM120A, E2F8, ORC1, CALCR, SLC15A3, NPM1, RIOX2, USP4, MEX3C, SH2D3A, CYP19A1, FBXO24, TAF4B, ADISSP,
WNT10B, PCBP1, MRPL33, MTAP, KLK7, RUNX1T1, SRSF1, ALDH1B1, CTNNAL1, ZNF711, SLC17A6, NTSR2, HSPA9, SRM, IARS1, ZC3H7A, CSDC2, PAIP2B, TRIM22, WNT7A, BBS7, NUDT9, SOX3, PML, STARD13,
THEM6, COQ2, FETUB, POF1B, LILRB1, PLP1, ADGRE3, HKDC1, KLHL4, THOC7, ANKRD53, CNKSR2, GJB1, TRIM5, CSNK2A1, NR5A1, EFNA1, CMAS, PPP2R2B, DOCK2, FANCL, VPS13A, NECTIN1, RPRD1A, SMAD4,
XPO7, TLR7, TMA7, NR6A1, RPS27L, CLC, PPP2CA, CDH12, SNX7, TMED10, LILRA3, TNFRSF11A, ZNF682, KRI1, ITPKA, PLXNC1, TRIM15, GNAQ, SKIC3, EMC2, CDC6, RAPGEF5, UGT2B17, HDGFL3, FUT8,
TBC1D9B, DOCK4, CCNG1, P2RY2, ATP8B3, NECTIN3, CHRNA5, FAM174C, NOX3, LARP1
